LJP008 A549 24H-PFI-1-3.33
Homo sapiens, Enrichr library LINCS L1000 Chem Pert

Set type: genes differentially expressed after treatment with a drug or compound
Resource: https://clue.io/

Up-regulated or higher (1):
CCDC85B

Down-regulated or lower (57):
ADH1B AHSG AKR1C1 AKR1C2 AKR1C3 APOA2 ARL4C BEX1 C5 C7 CCL2 CD200 CD24 CEACAM6 CFI CPE CXCL14 DDX10 DKK1 F5 FGB FGG GNG11 ICAM2 IGF2BP3
IGHM IGL KCNJ16 LPAR6 LXN MAFB MARCKS MLPH NMI NPTX1 PDGFD PROS1 PTGS2 RAP1GAP RBP4 RGS2 RGS5 RPS11 SERPINA1 SGCE SNAP25 SPATS2L SPRY2 ST3GAL5 STEAP1
TF TFPI TFPI2 TM4SF1 TPM1 TRBC1 ZIC1
